Organism: Homo sapiens
Source: Harmonizome dataset CMAP Signatures of Differentially Expressed Genes for Small Molecules
Set type: small molecule perturbation
Association: gene-small molecule associations by differential expression of gene following small molecule perturbation
Measurement: gene expression by microarray

Increased expression (99):
- ABO (ABO, alpha 1-3-N-acetylgalactosaminyltransferase and alpha 1-3-galactosyltransferase)
- ACSL4 (acyl-CoA synthetase long chain family member 4)
- AHCYL2 (adenosylhomocysteinase like 2)
- AKR1C2 (aldo-keto reductase family 1 member C2)
- AQP3 (aquaporin 3 (Gill blood group))
- ARHGDIA (Rho GDP dissociation inhibitor alpha)
- C10orf88 (chromosome 10 open reading frame 88)
- C19orf73 (chromosome 19 open reading frame 73)
- CASK (calcium/calmodulin dependent serine protein kinase)
- CASP3 (caspase 3)
- CBX8 (chromobox 8)
- CCNO (cyclin O)
- CDC14A (cell division cycle 14A)
- CEP290 (centrosomal protein 290)
- CLASP2 (cytoplasmic linker associated protein 2)
- CLDN1 (claudin 1)
- COPA (coat protein complex I subunit alpha)
- COQ7 (coenzyme Q7, hydroxylase)
- CPD (carboxypeptidase D)
- CPQ (carboxypeptidase Q)
- CTNND2 (catenin delta 2)
- CYP2R1 (cytochrome P450 family 2 subfamily R member 1)
- DICER1 (dicer 1, ribonuclease III)
- DVL2 (dishevelled segment polarity protein 2)
- EBF2 (EBF transcription factor 2)
- EDNRA (endothelin receptor type A)
- ERCC4 (ERCC excision repair 4, endonuclease catalytic subunit)
- EXOC5 (exocyst complex component 5)
- F2RL1 (F2R like trypsin receptor 1)
- F8 (coagulation factor VIII)
- FAM169A (family with sequence similarity 169 member A)
- FAS (Fas cell surface death receptor)
- FZR1 (fizzy and cell division cycle 20 related 1)
- GGA2 (golgi associated, gamma adaptin ear containing, ARF binding protein 2)
- GNAZ (G protein subunit alpha z)
- GPC4 (glypican 4)
- HNRNPH1 (heterogeneous nuclear ribonucleoprotein H1)
- HPS1 (HPS1 biogenesis of lysosomal organelles complex 3 subunit 1)
- ISG20 (interferon stimulated exonuclease gene 20)
- KATNB1 (katanin regulatory subunit B1)
- KIAA0485
- KIAA0930 (KIAA0930)
- LIMK1 (LIM domain kinase 1)
- LRRC61 (leucine rich repeat containing 61)
- LSM4 (LSM4 homolog, U6 small nuclear RNA and mRNA degradation associated)
- LYPD1 (LY6/PLAUR domain containing 1)
- MAFF (MAF bZIP transcription factor F)
- MAP3K8 (mitogen-activated protein kinase kinase kinase 8)
- MYL12A (myosin light chain 12A)
- NDE1 (nudE neurodevelopment protein 1)
- NDST2 (N-deacetylase and N-sulfotransferase 2)
- NIPAL2 (NIPA like domain containing 2)
- OGFOD2 (2-oxoglutarate and iron dependent oxygenase domain containing 2)
- OR7E156P (olfactory receptor family 7 subfamily E member 156 pseudogene)
- PARD6A (par-6 family cell polarity regulator alpha)
- PDE4DIP (phosphodiesterase 4D interacting protein)
- PEX11A (peroxisomal biogenesis factor 11 alpha)
- PI4K2A (phosphatidylinositol 4-kinase type 2 alpha)
- PIBF1 (progesterone immunomodulatory binding factor 1)
- PKNOX1 (PBX/knotted 1 homeobox 1)
- PLPBP (pyridoxal phosphate binding protein)
- PMAIP1 (phorbol-12-myristate-13-acetate-induced protein 1)
- PPP4R3A (protein phosphatase 4 regulatory subunit 3A)
- PRPH (peripherin)
- PRRG1 (proline rich and Gla domain 1)
- PSMD11 (proteasome 26S subunit, non-ATPase 11)
- PTBP3 (polypyrimidine tract binding protein 3)
- QKI (QKI, KH domain containing RNA binding)
- RASSF1 (Ras association domain family member 1)
- RBBP9 (RB binding protein 9, serine hydrolase)
- RBL1 (RB transcriptional corepressor like 1)
- RCAN1 (regulator of calcineurin 1)
- RHOQ (ras homolog family member Q)
- RNASEH2B (ribonuclease H2 subunit B)
- RNF6 (ring finger protein 6)
- SDC2 (syndecan 2)
- SEMA3F (semaphorin 3F)
- SEMA4A (semaphorin 4A)
- SFXN3 (sideroflexin 3)
- SLC35A2 (solute carrier family 35 member A2)
- SLC7A9 (solute carrier family 7 member 9)
- SOD2 (superoxide dismutase 2)
- SPTAN1 (spectrin alpha, non-erythrocytic 1)
- SPTLC2 (serine palmitoyltransferase long chain base subunit 2)
- STAM2 (signal transducing adaptor molecule 2)
- TAF4B (TATA-box binding protein associated factor 4b)
- TBC1D17 (TBC1 domain family member 17)
- TEP1 (telomerase associated protein 1)
- TFDP2 (transcription factor Dp-2)
- TGFB2 (transforming growth factor beta 2)
- THBD (thrombomodulin)
- THOC5 (THO complex subunit 5)
- TNFAIP1 (TNF alpha induced protein 1)
- TNFRSF10B (TNF receptor superfamily member 10b)
- VDAC3 (voltage dependent anion channel 3)
- ZFP36L2 (ZFP36 like 2 zinc finger CCCH-type)
- ZNF573 (zinc finger protein 573)
- ZNF675 (zinc finger protein 675)
- ZSCAN31 (zinc finger and SCAN domain containing 31)

Decreased expression (98):
VPS9D1 LRFN3 PAIP2B BICD1 SPATA7 SOWAHC RAB3IL1 SLC8B1 IRF2BP1 SETD1A NUP62CL ACTR3B ORAI3 SAV1 SLC38A12 TLN1 SBNO2 ZNF318 LOC390998 THBS3 PPP1R13L IRX4 GABRA2 TOP6BL PARP16
TCTA SOX12 ZMAT5 KREMEN2 MAP1S CASD1 LRRC37A2 GPX2 MITF CEP131 PIM2 UNKL PLD2 COL9A2 FGF23 NDUFAF7 BAHD1 DECR2 TPST1 MEIS1 STRN KRT31 TRAPPC14 SCAMP5 SREK1IP1
NEIL3 GAN IDI2-AS1 VWA1 PLD3 LSM14B MED15 HPS6 ZCWPW1 GPRASP3 UNC119 SLC26A6 GUCY1B2 PLA2G3 PLEKHB1 NRGN FGGY DSPP PCSK7 THRAP3 PC ZNF586 SNX15 RCAN3 TRIM5
MMP15 DHX57 SPSB1 ARID3A CDADC1 TRPV1 PICK1 NR2C2 RPAP1 RPGR SPTLC3 LAMA3 B4GALNT1 UBXN6 NOTCH1 KIF16B EPHA2 MED9 ATP8B2 BAP1 TRAPPC12 TNS2 OPA3

Gene set: ketotifen-7199
